# LJP005 MDAMB231 24H-TWS-119-10

Organism: Homo sapiens
Source: Enrichr library LINCS L1000 Chem Pert
Set type: genes differentially expressed after treatment with a drug or compound
Resource: https://clue.io/

Up-regulated or higher (15):
BMP4 CIAO3 CXCL10 CXCL9 DDIT4 HTRA1 LOC728855 PRG2 RGCC SERPINA3 SERPINE2 SLC6A8 SOX4 TRIM2 XIST

Down-regulated or lower (22):
C2CD5, CDC42, CLDN3, CLU, CRIM1, DDX3Y, DPYSL2, DUSP5, EIF1AY, FOSL1, GNG11, IGFBP4, KDM5D, LY6D, MARCKS, PDLIM5, SERPINE1, SMAD3, TFPI2, TM4SF1, TNFAIP2, TRAM2
